# LJP006 HA1E 24H-PI-103-10

Organism: Homo sapiens
Source: Enrichr library LINCS L1000 Chem Pert
Set type: genes differentially expressed after treatment with a drug or compound
Resource: https://clue.io/

Up-regulated or higher (153):
CCNB1IP1, ZNF638, ANKRD36B, HAUS4, TCF7L2, ACAT2, N4BP2L1, CTDSPL, MYRIP, ARL4C, DCN, CSNK2A2, ACKR4, CEBPD, DUSP4, EIF3L, PAPSS2, GSN, TGIF1, CEP57, LGALS4, MTMR11, FADS1, RAB13, ST13,
ECM1, LDLR, TIMP1, POSTN, HMGCS1, HSD17B11, TPP1, CYP51A1, GRB7, KLHDC2, HMGA1, SCD, AEBP1, ANGPTL2, HSD17B2, EPS8, SLC35E2B, CTSK, CAMLG, HMOX1, MMP11, NBEA, MOXD1, EPAS1, NPC2,
PKD1P1, ELOVL4, OSBPL1A, HDAC9, SLC25A6, SOX4, GSAP, ITGB4, IGBP1, ASPN, VCAN, NPC1, TRAPPC6A, GULP1, MAFF, FOXN3, SNX13, SULF1, GSDMB, ZNF91, MLPH, MPDZ, ITPRID2, FTH1, CEBPB,
KCNJ2, GUSB, LETMD1, ETV1, DDX3Y, CHI3L1, ATP9A, SPRY1, CDK19, TFPI, ADGRG6, FDFT1, HMGCR, SPRY4, FCGRT, QARS, GALC, SYNE2, PCSK1, SAT1, SERPINF1, NT5E, IRS2, RFNG, CXADR,
WDR19, SNHG32, MSMO1, CREBL2, TIMP3, ITPR3, SQSTM1, PLAAT3, TBC1D15, OSBPL10, CDKN1A, SPRY2, PTPRK, CES2, GPX4, SWAP70, DDIT3, VAT1, COL10A1, HSD11B1, PGLS, NR4A2, NOP53, ZNF277, COL11A1,
KDM5D, GPNMB, MYO1D, TCEA2, DUSP6, CYP3A5, CD44, MMP2, ARMCX1, TMEM97, AHNAK2, ETHE1, VNN1, ID4, RARRES2, EFHC1, AKR7A3, SPSB3, ANXA4, TMEM35A, LPAR6, IKBKB, LTA4H, DKK3, FDPS,
C14orf132, HTRA1, CCNG2

Down-regulated or lower (151):
NEDD9, LSM1, CXCL8, HSPB8, SDC2, PGK1, UAP1, SPAG4, MBP, AQP3, REXO2, MYCBP, CADM1, UCK2, GLIPR1, AK4, IGHM, EGLN3, TMEM14A, TUBB2A, SUB1, FAM162A, MYBPC1, COL5A1, G3BP1,
PGM3, SERP1, PLOD1, XBP1, MPZL1, EIF5A, PLOD2, FKBP10, SLPI, CCL2, POU2AF1, HOXC6, TSPAN13, PSAT1, SPRR2B, P4HA2, PI3, IRF4, TSLIG3A, CFLAR, SYNCRIP, RIOX2, NME1, CXCL12, KIF20A,
CKAP4, SPRR1A, GLTP, SACS, ARF4, YWHAE, CSRP1, AOC1, EGF, RRS1, CA12, PSMD12, LOX, PDIA6, DHRS2, STC2, GCLM, SERPINH1, TFB2M, IGFBP5, NTRK2, KDELR2, LRRC59, PYCR1, SSR1,
KRT14, KRT10, RPL37A, CD38, CDK2AP1, SRGN, BNIP3, MOK, FASTKD5, TBC1D4, NR3C1, ADI1, TACSTD2, ALDH18A1, CRYAB, ARHGDIB, KAZN, RCAN1, ATP1B3, FABP5, CTSC, DDIT4, AMMECR1, GPC3, SLC25A32,
TMED9, IGFBP3, GALNT2, TNC, ENO1, ATP5MC1, P4HA1, TNFAIP3, CD59, LY6D, NFKBIA, LEF1, CXCL5, ABAT, RSU1, NAT1, SLC7A6, MAK16, FKBP14, SFRP1, CHORDC1, CAVIN1, FKBP11, CALU, SEC24A,
DLK1, SCARB1, SELENOT, ALDOC, GBP1, SLC2A1, PBK, ECI2, SRPRB, KDELR3, CD58, SLC39A14, IGKV1-5, IL7R, P3H2, YWHAB, IGFBP4, ATP6V0E1, DOCK10, MAL, KRT6A, MARS1, GOLT1B, CHSY1, YIPF5,
SRM
